Doxorubicin-1.5 uM in DMSO-Rat-Primary rat hepatocytes-1d
Rattus norvegicus, Enrichr library DrugMatrix

Set type: genes differentially expressed in rat or human cells and tissues after a compound
Resource: https://ntp.niehs.nih.gov/drugmatrix/

Up-regulated or higher (278):
Paox, Oser1, Ptgr1, Ankrd13c, Ldhd, Rps11, Cxcl10, Selenop, Gfer, Wfdc2, Ibsp, Scp2, Tceal9, Cope, LOC100910973, Serpind1, Rnase4, Rps5, Hrg, Grhpr, LOC120101643, Cnot10, Cyp2c6, Npc2, Rps20,
Cxcl11, Cxcl9, Skap2, Pacc1, Mat2b, Fgfr2, Alad, Dus1l, Wdr1, Ran, Tmem205, Usp3, Psmb4, Amfr, Gabarap, Skic8, Serbp1, Mrpl16, Ybx1, Acly, Dio3, Serping1, Srd5a1, Tomm20, Nsun2,
Carhsp1, Fabp2, Tmem150a, Sat2, Ccl20, Mst1, Mgst1, Sec11c, Cstb, Clu, Aopep, Pecr, Churc1, Cnn2, Ywhag, Cyb561, Odc1, Tnfrsf12a, Nherf1, HIST1H4B, Slc4a11, Ctsf, Baat, Abhd17c, Cfi,
Ip6k1, Cyb5a, Diaph1, Cox17, Cyp3a23-3a1, Cmtr1, Macir, Nomo1, Mal2, Rsad2, Epcam, Mrpl53, Akr7a3, Use1, Nfe2l2, Cebpd, Adi1, Psmd6, Ube2f, Sncg, Dgat2, Serpina3n, C4bpa, Rfc1, Rida,
Abhd2, Zfp598, Psmd4, Cth, Dll3, Abcf2, Cops9, Tars1, Pts, Arl8b, Cycs, Pabir1, Dynlt3, Map2k5, Bsg, Fgb, Serpina3c, Ldha, Apcs, Mgat4b, Dalrd3, Gsta2, Dennd5a, Snrnp27, Tmem223,
Capg, Atp6v1a, Gstp1, Smad5, Itih4, Clta, Rpl29, Adh1c, Ppp2cb, Lcn2, HSD3B, Tgif1, Comt, Agt, Slc39a4, Spns1, Tmem176a, Fetub, Gc, Luc7l2, C18h18orf32, Tm4sf4, C9, Fam162a, Cyp2c22,
Lyrm1, Sft2d2, Ctsl, Glrx3, Srxn1, Fth1, Gsta3, Ca2, Nupr1, Ddx39a, Fabp1, Psma2, Cyp2e1, Vdac2, Lgals3, Rraga, Btg2, Rnf10, Shfl, Uba3, Cdkn1c, Serpina3m, Atp5po, Micos10, Rpsa,
Ndufb7, Cct2, Ube2z, Chmp5, Pole4, Ei24, Nme1, Kcna2, Irf1, Isg20l1, Aox1, Uqcrc2, Akap17a, Cxcl1, Akr1d1, Pon1, Rps7-ps20, Gjb1, Psmd2, Sod1, Gadd45a, Ctsc, Dstn, Slc35e3, Etnk1,
Rnasek, Dnpep, Rab38, C3, Nop58, Mrps30, Higd2a, Uap1l1, Cdkn1a, Anxa2, Cyp3a18, Isca2, Ddit4l, Ndufa3, A2m, Osgin1, Eif2s1, Hcfc1r1, Irf7, Sts, Ang, Cp, Hal, Apoa2, Perp,
Ca3, Gbp2, Rpl32, Upb1, Pnpla2, Pmp22, Serpinb9, Pdlim1, Eef1b2, Creld2, Phlda3, Eif4a1, Sar1b, Sumo3, Ppp1r36, Pnp, Rpl23, Ephx1, Acadvl, Jkamp, Fem1b, Uqcrh, Adprs, Plaat3, Enpp3,
Eif5, Btbd10, Grn, Ccl2, Cib2, Araf, Isyna1, Mgmt, Nit2, Gclc, Cx3cl1, Dusp3, Atp6v1f, Pkdcc, Tgoln2, Pbld1, Nap1l4, Depp1, Atp6v0b, Enc1, Gpnmb, Akr1b15, Eif3h, Rps17, Hnrnpk,
Ccng1, C2, Mrps23

Down-regulated or lower (322):
Abcb11, Abcb6, Abi1, Acadl, Acsl4, Acta1, Acta2, Adipor2, Adora3, Aldoc, Anp32a, Ap2m1, Aph1a, Apoa1, Apoc1, Apoe, Arap1, Arf4, Arhgap8, Arl6ip5, Armc10, Armcx3, Atp5f1d, Atp5mc1, Atp5mc3,
Atp5pb, Babam2, Bag3, Bmp1, Bri3, Btf3, Bzw1, C13h1orf115, C1qbp, C1qc, Calm2, Canx, Cavin3, Ccl6, Cd14, Cd1d1, Cd63, Cd74, Cdc42, Cdh1, Cdv3l1, Cisd1, Cldn3, Cnp, Col4a1,
Copb2, Copg1, Copz1, Cox5a, Cpn1, Cpne3, Cr1l, Csde1, Csrp1, Ctbp1, Cul3, Cxcl16, Cxxc5, Cybc1, Cyp26b1, Cyp51, Ddx24, Ddx6, Dhrs1, Dnase2b, Dram2, Dsp, Dusp7, Dynll1, Dynll2,
Echdc1, Egln1, Eif2s2, Eif3a, Eif4ebp1, Eif5b-ps1, Emc10, Eml2, Enpp1, Esam, Esd, Etf1, F10, Fabp7, Fads1, Fam120a, Fcgrt, Fkbp11, Fkbp1a, Flna, Fndc3b, Furin, G3bp2, Gamt, Gars1,
Gdi2, Get4, Glod5, Glyatl2, Gnai3, Gstm1, Guk1, Hacd2, Hadh, Hao2, Hbp1, Hikeshi, Hip1r, Hmgn1, Hmox1, Hnrnpa1, Hp, Hprt1, Hsd17b6, Hspa5, Hspe1, Ints13, Isy1, Itih3, Itm2c,
Jun, Kdelr2, Kgd4, Klc1, Klf6, Lamp2, Lamtor1, Ldhal1, Lhpp, LOC100125365, LOC120102456, LOC685548, Lsr, Lurap1l, Lypla2, Macrod1, Manba, Map2k1, Map3k12, Marcksl1, Mbd3, Mif, Mpc1, Mrfap1, Mrpl17,
Mrpl28, Mrpl42, Mrpl45, Mrps12, Msrb1, Mtarc2, Myadm, Myh9, Ndufa5, Ndufb8, Nedd4, Net1, Nf1, Ninj1, Nipsnap1, Nlgn2, Nme2, Nnt, Npm1, Nsdhl, Nt5e, Nudt16l1, Oas1k, Osbpl9, P4ha2,
P4hb, Pah, Palm2akap2, Papolb, Pawr, Pcbp1, Pdia3, Pdia5, Pdk1, Pdlim5, Pgam1, Pgap6, Pgls, Phb2, Pigr, Pkp2, Plpp2, Plpp3, Pnrc1, Popdc2, Ppfibp1, Ppp1cc, Ppp2r1b, Ppp3r1, Prdx1,
Prps1, Psma1, Psma4, Psma5, Psma6, Psmb10, Psmb7, Psmd11, Psmd3, Psmd5, Psme1, Psme2, Ptpn11, Pttg1ip, Purb, Pyroxd2, Rab17, Rab5if, Rack1, Rad23b, Raly, Rarres2, Rbm3, Rbp1, Rdh11,
Rexo2, RGD1561181, RGD1563521, Rhoa, Rhog, Rnh1, Rpl10, Rpl39, Rpl6, Rpp14, Rps10, Rps15, Rps3a, Rras, RT1-Da, S100a16, Sarnp, Sc5d, Scamp1, Sdhb, Sec11a, Selenbp1, Selenof, Selenow, Sephs1,
Sf3b2, Sh3bgr, Shmt2, Slc16a3, Slc22a18, Slc25a3, Slc2a2, Slc31a2, Slc40a1, Slc4a4, Smim7, Snw1, Snx3, Sod2, Sorbs2, Sox4, Sparc, Spp2, Sptbn1, Srrm2, Stap2, Stard7, Stat3, Stradb, Swi5,
Sypl1, Tagln, Tagln2, Tardbp, Tbca, Tes, Tgm2, Thada, Timcc, Timm23, Timm8a1, Tln1, Tmed10, Tmed2, Tmed9, Tmem147, Tmem222, Tmem50a, Tmem97, Tns1, Tor1aip1, Tpd52l2, Tpm4, Tprg1l, Tram1,
Trim27, Trim28, Tspan12, Tuba1b, Tubb5, Txn1, Ube2b, Ube2r2, Ubl3, Ugdh, Ugp2, UGT1A6, Urah, Usp14, Usp5, Vmp1, Vps72, Xylb, Yme1l1, Ywhah, Zfp36l1, Zwint
